Dimethyl fumarate_SW1417
Homo sapiens, Harmonizome dataset Tahoe Therapeutics Tahoe 100M Perturbation Atlas

Dimethyl fumarate perturbation in SW1417 cell line (Tahoe Therapeutics)

Set type: drug perturbation
Association: gene-drug perturbation associations by differential expression of gene following drug perturbation
Measurement: gene expression by RNA-seq

Increased expression (100):
- EZR (ezrin)
- MACC1 (MET transcriptional regulator MACC1)
- GPRC5A (G protein-coupled receptor class C group 5 member A)
- KRT8 (keratin 8)
- SLC2A1 (solute carrier family 2 member 1)
- BCL2L1 (BCL2 like 1)
- PABPC1 (poly(A) binding protein cytoplasmic 1)
- MAML2 (mastermind like transcriptional coactivator 2)
- AGAP1 (ArfGAP with GTPase domain, ankyrin repeat and PH domain 1)
- YWHAZ (tyrosine 3-monooxygenase/tryptophan 5-monooxygenase activation protein zeta)
- FAT1 (FAT atypical cadherin 1)
- SDK1 (sidekick cell adhesion molecule 1)
- PRELID2 (PRELI domain containing 2)
- CEMIP (cell migration inducing hyaluronidase 1)
- DSPP (dentin sialophosphoprotein)
- MYOF (myoferlin)
- MGAT5 (alpha-1,6-mannosylglycoprotein 6-beta-N-acetylglucosaminyltransferase)
- ANXA2 (annexin A2)
- TBC1D5 (TBC1 domain family member 5)
- FNDC3B (fibronectin type III domain containing 3B)
- FRMD5 (FERM domain containing 5)
- ANXA11 (annexin A11)
- POLR2A (RNA polymerase II subunit A)
- ESYT2 (extended synaptotagmin 2)
- FTH1 (ferritin heavy chain 1)
- APLP2 (amyloid beta precursor like protein 2)
- TOP1 (DNA topoisomerase I)
- MYH9 (myosin heavy chain 9)
- FLNA (filamin A)
- H1-0 (H1.0 linker histone)
- PCSK5 (proprotein convertase subtilisin/kexin type 5)
- IGF2BP2 (insulin like growth factor 2 mRNA binding protein 2)
- IMMP2L (inner mitochondrial membrane peptidase subunit 2)
- ASAP1 (ArfGAP with SH3 domain, ankyrin repeat and PH domain 1)
- OSBPL10 (oxysterol binding protein like 10)
- SRRM2 (serine/arginine repetitive matrix 2)
- SLC2A3 (solute carrier family 2 member 3)
- UBR5 (ubiquitin protein ligase E3 component n-recognin 5)
- ATP1A4 (ATPase Na+/K+ transporting subunit alpha 4)
- ZNRF3 (zinc and ring finger 3)
- ARHGAP32 (Rho GTPase activating protein 32)
- MYO10 (myosin X)
- LPP (LIM domain containing preferred translocation partner in lipoma)
- CTNNB1 (catenin beta 1)
- TRIO (trio Rho guanine nucleotide exchange factor)
- B4GALT5 (beta-1,4-galactosyltransferase 5)
- KMT2C (lysine methyltransferase 2C)
- TEAD1 (TEA domain transcription factor 1)
- ACTN4 (actinin alpha 4)
- APP (amyloid beta precursor protein)
- SDC4 (syndecan 4)
- EHBP1 (EH domain binding protein 1)
- SAMD4A (sterile alpha motif domain containing 4A)
- SEPTIN9 (septin 9)
- CTDSPL (CTD small phosphatase like)
- SPTBN1 (spectrin beta, non-erythrocytic 1)
- HSP90AB1 (heat shock protein 90 alpha family class B member 1)
- TPM4 (tropomyosin 4)
- PTK2 (protein tyrosine kinase 2)
- PLEC (plectin)
- RNF43 (ring finger protein 43)
- GAPDH (glyceraldehyde-3-phosphate dehydrogenase)
- SHB (SH2 domain containing adaptor protein B)
- PMEPA1 (prostate transmembrane protein, androgen induced 1)
- CTNNA1 (catenin alpha 1)
- SBF2 (SET binding factor 2)
- STT3B (STT3 oligosaccharyltransferase complex catalytic subunit B)
- YWHAG (tyrosine 3-monooxygenase/tryptophan 5-monooxygenase activation protein gamma)
- CTNND1 (catenin delta 1)
- ACTG1 (actin gamma 1)
- SNX9 (sorting nexin 9)
- MACF1 (microtubule actin crosslinking factor 1)
- SQSTM1 (sequestosome 1)
- RALY (RALY heterogeneous nuclear ribonucleoprotein)
- STC2 (stanniocalcin 2)
- CALU (calumenin)
- ARID1B (AT-rich interaction domain 1B)
- CLDN4 (claudin 4)
- EPB41L1 (erythrocyte membrane protein band 4.1 like 1)
- SVIL (supervillin)
- SYNE2 (spectrin repeat containing nuclear envelope protein 2)
- RUNX1 (RUNX family transcription factor 1)
- YAP1 (Yes1 associated transcriptional regulator)
- CCND1 (cyclin D1)
- EXOC4 (exocyst complex component 4)
- DOCK4 (dedicator of cytokinesis 4)
- BBX (BBX high mobility group box domain containing)
- CCNL1 (cyclin L1)
- KRT18 (keratin 18)
- GOLGA4 (golgin A4)
- AHNAK (AHNAK nucleoprotein)
- KIAA1671 (KIAA1671)
- ANO1 (anoctamin 1)
- SHANK2 (SH3 and multiple ankyrin repeat domains 2)
- LOC112694756 (uncharaterized LOC112694756)
- CDC42BPA (CDC42 binding protein kinase alpha)
- MYO5B (myosin VB)
- RBM39 (RNA binding motif protein 39)
- KDM2A (lysine demethylase 2A)
- TMF1 (TATA element modulatory factor 1)

Decreased expression (100):
FTL, PTMA, ERO1A, EIF1, GARS1, ARID4B, ARL6IP1, HSPA5, IER3, SMAD2, RPLP2, RPS24, EIF3H, RPL23, DDIT4, TAF15, RPS19, EIF2S2, CD55, RPL35A, COPB2, RPL34, CAPZA2, ZNF706, CPEB4,
RPS11, RPS23, RPLP1, TMSB10, HNRNPH1, TAF1D, RPS5, RPL32, COXFA4, PSMA7, ZC3H15, FNBP1L, WDR45B, DEK, RPL9, SMAD5, RPS13, WAC, TRMT112, RAB7A, TOMM20, PSMA2, EPS8, ACSL3, IFIH1,
OAZ1, RPL17-C18orf32, MAP4K4, PPP2R5E, H3-3B, HSPH1, UBA2, GPBP1, RPL36, FNDC3A, LUC7L2, PDCD5, RPL38, ABI1, RPS25, MT2A, AFF4, PPP2CA, EPCAM, CSNK1A1, FBXO34, STRN3, UGCG, RPL6, SH3GLB1,
FUBP3, PDPK1, CKAP2, GPATCH8, ATP5F1E, RPL36AL, SLC25A36, RPS27A, RPS21, SRSF11, HNRNPD, SPAG9, CLINT1, HIF1A, PLEKHA4, PSMA6, WASL, HINT1, SLC25A5, NOL7, TSNAX, USP37, VBP1, SLC3A2, RYBP
